Organism: Homo sapiens
Source: Enrichr library LINCS L1000 Chem Pert
Set type: genes differentially expressed after treatment with a drug or compound
Resource: https://clue.io/

Up-regulated or higher (90):
- ADGRE5 (adhesion G protein-coupled receptor E5)
- AGL (amylo-alpha-1,6-glucosidase and 4-alpha-glucanotransferase)
- AOX1 (aldehyde oxidase 1)
- ATF5 (activating transcription factor 5)
- ATP2C1 (ATPase secretory pathway Ca2+ transporting 1)
- ATP6V0A2 (ATPase H+ transporting V0 subunit a2)
- B9D2 (B9 domain containing 2)
- BDH2 (3-hydroxybutyrate dehydrogenase 2)
- BTF3P11 (basic transcription factor 3 pseudogene 11)
- C2CD5 (C2 calcium dependent domain containing 5)
- CAPG (capping actin protein, gelsolin like)
- CASP10 (caspase 10)
- CAST (calpastatin)
- CCL17 (C-C motif chemokine ligand 17)
- CCND1 (cyclin D1)
- CDH3 (cadherin 3)
- CDK10 (cyclin dependent kinase 10)
- CNOT6 (CCR4-NOT transcription complex subunit 6)
- COPS7B (COP9 signalosome subunit 7B)
- CRIPT (CXXC repeat containing interactor of PDZ3 domain)
- CYP2E1 (cytochrome P450 family 2 subfamily E member 1)
- DOCK9 (dedicator of cytokinesis 9)
- DSG2 (desmoglein 2)
- DSN1 (DSN1 component of MIS12 kinetochore complex)
- EAF2 (ELL associated factor 2)
- EEF1D (eukaryotic translation elongation factor 1 delta)
- ENDOU (endonuclease, poly(U) specific)
- EPHA3 (EPH receptor A3)
- EPHX2 (epoxide hydrolase 2)
- ERC2 (ELKS/RAB6-interacting/CAST family member 2)
- ERLIN1 (ER lipid raft associated 1)
- ETAA1 (ETAA1 activator of ATR kinase)
- FAM234B (family with sequence similarity 234 member B)
- FGFR3 (fibroblast growth factor receptor 3)
- GABBR2 (gamma-aminobutyric acid type B receptor subunit 2)
- GAL (galanin and GMAP prepropeptide)
- GYS1 (glycogen synthase 1)
- HDGF (heparin binding growth factor)
- HDGFL3 (HDGF like 3)
- HEATR1 (HEAT repeat containing 1)
- HEMK1 (HemK methyltransferase 1, mitochondrial release factors N(5)-glutamine)
- HGD (homogentisate 1,2-dioxygenase)
- IER3 (immediate early response 3)
- IL27RA (interleukin 27 receptor subunit alpha)
- IPO7 (importin 7)
- ITGB3 (integrin subunit beta 3)
- LDLRAP1 (low density lipoprotein receptor adaptor protein 1)
- LILRB3 (leukocyte immunoglobulin like receptor B3)
- LMX1B (LIM homeobox transcription factor 1 beta)
- MAP2K2 (mitogen-activated protein kinase kinase 2)
- MEIS3P1 (Meis homeobox 3 pseudogene 1)
- MFNG (MFNG O-fucosylpeptide 3-beta-N-acetylglucosaminyltransferase)
- MT1G (metallothionein 1G)
- MTMR7 (myotubularin related protein 7)
- NALF2 (NALCN channel auxiliary factor 2)
- NBR1 (NBR1 autophagy cargo receptor)
- NCR3 (natural cytotoxicity triggering receptor 3)
- NOTCH1 (notch receptor 1)
- NPEPL1 (aminopeptidase like 1)
- NTRK2 (neurotrophic receptor tyrosine kinase 2)
- PANK3 (pantothenate kinase 3)
- PCMT1 (protein-L-isoaspartate (D-aspartate) O-methyltransferase)
- PKLR (pyruvate kinase L/R)
- PLP1 (proteolipid protein 1)
- PLS3 (plastin 3)
- PLXDC1 (plexin domain containing 1)
- PLXNA1 (plexin A1)
- PPIG (peptidylprolyl isomerase G)
- PPP1R14B (protein phosphatase 1 regulatory inhibitor subunit 14B)
- PPP2R5D (protein phosphatase 2 regulatory subunit B'delta)
- PPP3R1 (protein phosphatase 3 regulatory subunit B, alpha)
- PRKX (protein kinase cAMP-dependent X-linked catalytic subunit)
- PRX (periaxin)
- REEP4 (receptor accessory protein 4)
- RFX1 (regulatory factor X1)
- RNASEH2A (ribonuclease H2 subunit A)
- RPA1 (replication protein A1)
- RPL18 (ribosomal protein L18)
- RREB1 (ras responsive element binding protein 1)
- SERPINB13 (serpin family B member 13)
- SIKE1 (suppressor of IKBKE 1)
- SOX11 (SRY-box transcription factor 11)
- SRC (SRC proto-oncogene, non-receptor tyrosine kinase)
- SSTR3 (somatostatin receptor 3)
- ST3GAL6 (ST3 beta-galactoside alpha-2,3-sialyltransferase 6)
- TJP1 (tight junction protein 1)
- WNT7A (Wnt family member 7A)
- WSB2 (WD repeat and SOCS box containing 2)
- ZNF148 (zinc finger protein 148)
- ZWILCH (zwilch kinetochore protein)

Down-regulated or lower (46):
MYL9, BUB1, KDR, RAB27A, DAXX, ACSBG1, AP3D1, REX1BD, ASF1A, CCDC25, HLA-DRA, DEGS1, SYPL1, HSPH1, WASHC3, ANGPTL4, NR0B2, OXCT1, ARID4A, DPYSL4, DNAJC9, RBPMS, GAPDH, ADRB3, NPAS2,
PSIP1, ATXN2, BRD4, BEND5, STAT5B, RAB11B, C6orf62, BPESC1, ARHGAP15, DCAF8, MELK, APAF1, ANGPT2, FBLN2, ARHGEF17, GABRA4, NR0B1, TFDP1, CD164, ALPG, ERG

Gene list: CPC006 NCIH596 6H-BRD-K60219430-10.0
